sin3a 22783022 mcf7 lof human gpl570 gds4388 (part 2 of 2)
Homo sapiens, Enrichr library TF-LOF Expression from GEO

Study: GDS4388
Set type: genes differentially expressed after knockdown, knockout, mutation or overexpression of the named gene
Resource: http://www.ncbi.nlm.nih.gov/geo/

Up-regulated or higher, continued:
SLCO5A1, TSR3, SPNS1, CEP85L, CDKN3, AV707343, ZNF280D, PNMA1, ITPK1-AS1, HIP1, PDGFC, SAV1, PSENEN, HSDL2, MOXD1, AOX1, PPP1R14C, NOL4L, CCT5, PLEKHG7, RRP9, SLC6A15, ECH1, ASAH2B, TMC4,
UFD1, OPA3, RRAGC, CPPED1, FOSL2, CLK2, AL520533, JTB, CYSTM1, IAH1, ZNF200, EXTL2, FAM43A, CS, SRM, MCCC2, HDAC11, ARHGAP35, MPV17L2, CYFIP1, CDIPT, SLC24A1, SPCS1, SHROOM1, H2BC9,
PCDH8, ELOVL6, NR2F1, NOP16, TMEM51, PSME2, CAPRIN1, BRMS1, AIDA, MRPS14, FAM47E, FGFRL1, GPT2, PYCR2, XIAP, SRP72, RHOBTB3, SP110, SPRYD7, PNPLA4, SEC61A2, ATL1, CARD8-AS1, RBM19, STX4,
ACLY, ATP5F1A, ENOSF1, RAP2B, HINT2, AI769939, MPHOSPH9, ABCC5, PEX39, SYDE1, HSPB1, CHST7, UBALD2, BIRC5, SAPCD1, UTP14C, IFI6, AU152069, VPS37A, THUMPD1, DUXAP10, SF3B6, NBPF11, NHP2, ATF3,
IGFBP5, CTSV, MTX2, PLK1, CCDC106, ZG16B, LIN7B, IMMP2L, CFAP68, QSOX2, SLC1A5, MRPL18, GPRASP3, LRRC2-AS1, HEBP1, NEK7, IL17D, LAPTM4B, DPY30, ATM, BAIAP2L1, ZMYND8, RAB24, PTBP3, TRIO,
TFAP2A, PWP1, MAN2A1, HOOK1, SPRN, TARDBP, DENND10, FANCD2, KRT8, SLC33A2, FAM168B, PRPF4, ZNF445, PAK2, ORAI3, EYA4, TJP1, KDM3A, SEC61A1, MTARC2, GPRC5B, ATP11A, SCRN1, PAGR1, AP5M1,
NUSAP1, KXD1, SPOCK1, JPT2, AW134504, RALGPS1, SLC7A11, RPRD2, AW027342, GORAB, TK2, ABHD12, ATG101, ZFP64, MLST8, ABTB3, AL050136, AI361034, PSIP1, SMC4, LOC100049716, NBEA, SSBP3, NEK1, PDLIM3,
TMEM68, COA8, DLEU2, XPO1, ROPN1L, ILF2, HCFC2, ARL2, AL036662, GPANK1, SETD7, G3BP2, ISCA2, CYP2R1, ACTRT3, DCUN1D5, KHNYN, KPTN, PRKAG2-AS1, LOC389906, LOC100129195, POLB, POLR1B, CRNDE, XPO4,
STX12, FAM219A, HEXIM1, BOLA2B, ATP6V0B, ABHD3, C1QTNF3, GTF2E2, FAM120AOS, CNBP, PPP2R5E, AGAP2-AS1, LSM5, ASPH, TOM1L1, WDR1, SUSD6, VPS50, GTF2H2B, DFFA, LOC100506100, THBD, MRPL11, BCLAF1, NUP50,
PPP3CA-DT, D17207, PLCB4, SUN1, TOMM20, CISD2, GMIP, FAM171A1, AI821633, NFE2L3, CMTM4, SCO2, PDE12, TMEM129, TMEM250, BG533580, AF035278, NUDT14, MGAT2, RDM1, BC009205, FBXO45, UVRAG, POLR3H, H2AC19,
TCHH, BCL6, LOC100287628, ATP6V0C, SMARCE1, TM2D3, UBXN8, ERGIC1, LNPEP, TMEM164, FERRY3, ASF1B, RBM10, RSU1, OTUD4, VMA21, AJ011377, SIDT1, TMEM248, ZNF420, AA928257, RNASEH2B, DDX1, MOV10, TRIP6,
FMNL2, PURA, CBFB, IPO7, SYNJ2, CPS1, VAMP4, ZNF747, WASHC5, ABCA12, LSM2, CAST, FBXL4, SLC27A5, ATRIP, HNRNPA1, PNPO, TMED9, SRGAP2, MAP3K7, TLE1, FADS1, GPR160, AW337166, ZNF688,
NANP, 216562_AT, F8A3, IDH3A, ZNF33B, DNPEP, AI797043, SLC16A14, FANCI, ZBTB26, DNAJA2, TMTC1, PHF2, CLIC3, ABLIM1, GAD1, CD24, CCDC51, MCEE, PIERCE1, CDYL, LMF2, SEC63, PARP8, CYBA,
NCBP1, NHSL3, EIF1AX, SIRPA, 244386_AT, LMNB1, TIGAR, FAM110C, KDM1B, ATG9A, TRIP11, RTN4IP1, AI742383, NUP98, GLRX3, BBS10, FAM185A, ARHGEF19, 239780_AT, VPS4A, PYCARD, AHR, EIF1AD, MFF, AKR1A1,
KCNK6, TLCD4, CYLD, RHEBL1, NDUFAF6, HSPA1L, RPS6KA2, SLC16A1, MAFK, FHL2, BCL11A, DDX59, PPTC7, AHSG, NLN, MDM2, COL5A1, MGST1, 228740_AT, DERA, SEC24D, ARF5, TIMCC, IL15, GET4,
GCSHP5, CDC42SE1, GPRC5C, TIMM50, 221648_S_AT, LOC100506233, GSC, MELTF, MID1, SPANXA2, CDR2L, GALNT1, INTS5, CDC73, KDM2A, PREB, NUCKS1, MAP6D1, FGFR3, GID8, DCAF16, CYP26A1, SCD, PLEKHG4, AI224578,
LMAN2L, SLC25A42, WWOX, HSPA4, AI796536, TNFRSF10B, PALB2, B9D1, CASKIN2, CYP2J2, POLR1D, STARD5, HOXC10, AL512751, SNX4, NEFM, COMT, AZIN1, UBA6, CHMP7, RAP1GAP2, CDK19, H2BC12, PLLP, GASK1B,
PRDM6, ZYX, SMARCD3, BIVM, TRPS1, GNB1L, MSX1, WDR3, PIGC, CALCB, RIOX1, PBX3, UBA5, NAA38, NDC80, ZBTB43, VGLL4, SHOC2, ZAN, BARD1, CDC14B, SSU72, MED24, NUDCD2, EDEM1,
ZFAND3, SLC52A2, STAMBPL1, C2CD2L, ETFDH, VPS51, DSG2, SSR1, TMEM216, HYKK, NFYA, ZFYVE16, EEF2K, GSR, S100A6, PCID2, PIK3CB, NCBP3, CEMIP2, AXIN2, C19orf33, AL832916, SGTB, GRSF1, MRS2,
LOC158960, PABPN1, ZMYND19, ANKRD7, CDK6, TMEM170A, PHTF1, ANKRD22, BE897518, BNIP3L, FGD3, LOC100507005, ANAPC16, ELOA, RAP2C, GRIP1, RNASEH1, FER, N45312, SPTLC2, PHF20, MCUB, PXYLP1, FBP1, GLT8D2,
SOBP, AP3B2, ARMCX1, NABP2, EID2, APOBEC3B, TUG1, PDHA1, SLC15A2, SYTL5, COPB2, TRIM37, TDG, TM7SF3, TANGO2, KIF5C, RXYLT1, MANBAL, AI816849, EPHA7, LOC100288954, TAPBPL, PGK1, BE645154, TXNRD1,
EMC7, RAPGEF2, GIT2, FYTTD1, DIPK1A, TMEM47, NDFIP2, RTN2, SF3A3, SCYL2, CCDC97, NPNT, TM2D2, INHBB, ST6GAL1, EVI5, NFIC, GCHFR, NOTCH3, MTR, PYGL, SLC27A1, SHANK2, LOC730101, NAPG,
KREMEN1, PINK1, SPRY2, GAK, MBLAC2, KBTBD11, ALDH3B2, ZMPSTE24, NUMA1, ARSD, ALG10B, BMPR2, LOC100128751, GPN2, ASF1A, PGBD5, ZNF558, RETREG2, LINC-PINT, LOC100507153, PCK2, RABGAP1L, CCT3, CDK5RAP2, LOC100507303,
DLEU2L, PARD6A, IFT25, PVT1, PPP1R8, GAS2L1, H78106, PCP4, GABBR2, DCAF7, MIA3, UPF3A, USPL1, FAM89B, TBC1D5, SCAF11, LYRM4, AA688152, AI768374, HK1, SLC19A1, ANO6, KLF4, BC042094, RRAS2,
ETFBKMT, SOCS6, TNFRSF25, PRIMPOL, CEP112, TTC29, LCMT1, ST6GALNAC2, CTSC, THEM4, ZNF416, ALDH1A3, NEK6, SMARCA1, BG435723, TMEM59, MBOAT1, MAP3K2, STRA13, ANP32A, H2BP1, TMED5, CNIH4, ZCCHC14, INO80C,
RHEB, NDUFA10, MSH3, KCNQ2, PEX13, AK024962, TXNDC5, AI458208, ARMCX3, ODF2, ZNF691, AP2A2, ZNF785, NOL12, BE965311, HOTAIR, BROX, CPEB4, GRB10, CDCA7, UROS, SHROOM3, SRSF4, BC030754, LANCL1,
MIMS1, PTX3, UBE2R2, OXCT1, MAPK8, AK025359, BF939996, PILRB, UQCC1, BC027586, MT1X, TMX4, NCOR1, SLC12A2, CYP4V2, GPX8, EPS15L1, TLE3, CD59, CLN5, TUBGCP3, SPRED1, TTC27, GSTM3, CEP83,
RAD9A, UGDH, CSPG5, ATP2A2, SOD1, BEX1, TXNDC17, BID, CHI3L1, COLGALT1, BF507383, TUSC1, MB21D2, MADD, LOC257396, ZBTB24, KDM3B, MGAT4A, C1orf216, NDC1, PHPT1, ICE2, H19488, MAPK1, PTCD3,
COMMD4, SPIN4, TESK2, BMP6, ZNF25, TTC7A, SRPX, DPYSL2, MAGEF1, EMC3, RCHY1, RPL41, FYCO1, EIF2B3, TTBK2, PARP4, LAPTM4A, PRIM1, AW439242, GNB5, CTSB, CIAPIN1, GJC1, DSTN, AA731688,
POLD3, H3-3B, N39314, SLC16A6, EPHA4, MLPH, HEY2, LDB1, IFITM1, ST7, DNAAF4, HAUS3, WDR45, HAUS7, TPST2, LOC100131298, LOC100505759, UBE2J1, LOC100505761, DNAJB11, FHIP1B, MT1F, SLC45A4, EIF4G1, 1557383_A_AT,
EEF1D, NT5C3A, MPPED2, VPS33A, DNAL1, AF047245, SYS1, MATN2, ARL16, SRD5A3, ISL1, GDF15, PTTG1IP, AI459554, DPP7, KCNK5, MYEF2, LOC729810, KIF1B, ZNF329, SLC29A3, KMT5B, IFT74, NTAQ1, S1PR3,
POLE2, KLHL24, RPS6KA5, DCUN1D4, THRB, FAM162A, FAM76A, NUP88, ALKBH5, MAPK1IP1L, JUND, TMEM107, SPSB3, WNT5A, MEPCE, TSPYL4, SLC31A2, PRP4K, PLEKHA2, OGFOD1, PCDHB4, STARD4, PHC2, TMEM231, FREM2,
GTF3A, MLKL, BDH2, SUPT16H, PER3, IKZF2, TIMM10, JPH3, RGS19, EXOSC8, LOC100288092, CAPN2, PRKACB, PAQR9, IQCK, AI810266, ATXN3, MBOAT2, ALDH6A1, PRR13, TCEAL8, SFN, KLHL2, AU144378, 217416_X_AT,
RNF121, GJA1, DNAJC27, HIRIP3, SRSF12, COX14, MED10, SDHA, TRIM36, MED8, RXRB, JPX, ACO1, ZPR1, JAG2, CORO1C, CDK4, AIG1, BRPF3, PRKG1, UBR7, INA, GTF3C2, ADAMTS1, HLA-G,
NPHP4, RGS22, GCNT2, RNPS1, PITRM1, DESI1, LIN9, CRISPLD1, RDH10, C12orf57, GRB2, LOC284023, SIK1, NSUN4, CENPW, DST, TMEM187, CHFR, ACD, LANCL2, SOWAHC, LRP10, UCHL3, TAF9, CHML,
WT1, ACTR3, BFAR, KDM7A, UBE2QL1, RABGGTA, MFN1, DAP, CD81, AA866199, PBK, KLHDC2, ZNF655, FBXW4, ZBTB39, RET, PPP1R3E, NAXE, OBSL1, GALNT4, POP5, SLC35A3, TSEN34, NINL, C6orf141,
PSMC3, VEZF1, STAG1, PCCA, AI492369, JAKMIP3, SAMD4B, TEPSIN, PCDHB2, PAPSS2, DCPS, PCYT2, ANKRD13C-DT, RSAD1, SETMAR, SMAD3, PTPRG, MED20, F12, BICD2, HEXIM2, TMEM54, SARAF, NUDT4, WDR76,
ZNF580, NAP1L4, RPL39L, BRCA1, SOD2, TKT, TSPAN15, EXO1, ARL6IP4, SDF2L1, UQCR10, AI916284, NOL3, CALD1, UNG, TRIM24, CCHCR1, PEX7, ADGRV1, C1orf53, TRAPPC4, SPANXB1, DENR, KLF7, LOC727751,
TRIB1, CDC37L1, CDC42EP4, ING1, SMPD2, NCS1, ATOSB, MED23, EPS8, RPUSD2, CYBC1, 214110_S_AT, PLK2, WDR75, NUP160, OS9, TMT1A, KCNK15, CCDC126, MOB3B, KANK1, RCAN1, LOC100506162, METTL17, ACBD6,
PGBD3, S100A14, 1559452_A_AT, LUC7L, FEZ2, AGO2, NUCB2, FAM201A, STK17A, CYB561D1, NRXN3, GOLPH3L, NPDC1, CWF19L1, AI949772, DNAJC5, PCGF2, INPP5A, CCDC8, PGAP4, WIPI1, ZFHX3, PHACTR3, RIMKLB, HTR7P1,
OPTN, MRPS30, TMEM168, POLG, PIGB, SAP30L, MPC2, NCAM2, PIP4K2A, ABHD11, AKAP12, KIF20A, RGS7, AHRR, GALNT18, PLEK2, CLNS1A, CCT8, EIF2AK2, SUSD4, ZNF783, SMIM14, TTC13, GNPNAT1, TCF3,
PRKAB2, NCOA5, PPT1, DNAJA3, FMC1, ZNF428, ATXN7L1, MAN1B1, RPUSD1, CSNK1G1, CUL4B, FAM13C, MNT, ZBED10P, POGZ, ADGRG1, NUDT22, DRC9, GK, UGGT1, AL041224, EXOSC5, LOC646214, RBM17, BECN1,
LRIG1, NOC2L, CCSAP, LOC644450, DUXAP9, QSER1, ZNF507, PRPF38A, MSRB2, SHISA9, HECW2, FXN, RPLP0, THOC6, MGME1, LOC100510485, DNAJA4, RBM28, NDUFS4, SSX2IP, CA8, CEP41, PDSS1, LMBRD2, PRRT1,
IDNK, TMOD2, DLG3, WDR54, UBXN7, RCBTB2, RB1-DT, TCEA2, ELAVL2, KLHL5, ZSCAN30, MARVELD2, RAB11A, GPHRA, HMG20A, TCP11L2, ADD3, BBOF1, TREML4, APOBEC3C, PIH1D1, BATF, CRIPT, ATG10, RHOU,
CYB5D1, RUNDC3B, SEMA4G, CCDC86, AAMDC, RNF149, IVNS1ABP, RNF114, CHAT, CHN1, CRTC2, NRARP, SARS1, ZNF618, FOXO6, MYCBP, NSFL1C, VPS28, RRAS, MCM8, BLCAP, S100A13, MICU2, WWP2, FUCA1,
GDF11, PPP2R1B, LOC100506847, TUSC3, RBM8A, SMC1A, EFCAB11, ABCC4, BG250907, FAT3, AU157881, GALNT2, HMMR, 235274_AT, ENHO, INTS14, JMJD4, JADE1, TFEB, STMN3, LPCAT1, DYRK1A, MXI1, PFDN6, LYSMD2,
KBTBD8, TRAPPC10, AP1G1, C12orf56, CGGBP1, KDELR3, ZNF827, ESYT1, RAB3GAP2, SCCPDH, RPLP0P6, POLR3E, ELOVL5, PHF14, TDRD3, CHTF8, SNX10, INSIG1, PIGS, BLTP3A, AI797678, CD109, EIF2D, LOC100506098, DNM3,
PAIP1, ST6GALNAC5, NID2, LOC253842, TLK1, ABHD14B, FNIP1, DEMA1, TMEM98, UQCRB, LSM11, 242787_AT, RBM43, UBE2Q2, DMXL1, TATDN2, NR2F2, SPATC1L, FUCA2, SUMO3, DDAH1, VAC14, LOH12CR2, LOC728613, SUPT20H,
PRRC2A, MR1, WDR74, SYNJ1, AHNAK, IGLJ3, STOML2, PTGR3, 216568_X_AT, PKIG, GNB1, POLE3, CNOT2, TCTA, MTFP1, CHEK1, WHAMM, SERINC3, CCN5, BLNK, RNASEK, SP100, SMIM8, GLB1L2, HMGN2,
NCKAP5, MYL6B, ITFG2, TXNL4B, FBXO9, ZNF256, BSG, SART3, PELI2, PPP2R2C, FEM1A, PCBD1, LOC100288911, PLS1, CAP2, ST6GALNAC4, AW149422, SLC50A1, STRADB, IP6K2, CHCHD7, LOC389834, AGPAT3, RMND5A, TOMM70,
NAA40, B3GLCT, RERE, TMEM230, SAMD5, NDEL1, BF109998, ITPRIPL2, SPECC1, ZFAND5, CRYGD, ZNF423, SERPINF1, NAA10, SLC39A4, DHRS4L2, LINGO1, MCTS1, TPRG1L, ABHD17B, DEF8, CLYBL, PTP4A1, MAP3K3, RFPL3S,
ESYT2, UQCC2, MATN3, RBP7, GABPA, ACYP2, PXDN, RPS6KA3, ZBED5, CAV2, PANK1, FGF7P3, FKBP1A, AL359605, QTMAN, CFL2, AHSA2P, DISP2, MAP2K6, ADNP, SCIN, KCNMB4, 221419_S_AT, BEX3, PCNT,
TCF25, EED, FAM89A, TTC19, REEP5, FAM8A1, IQSEC1, AUNIP, RPL13, OGA, TMOD1, ALDH16A1, TMPO-AS1, TAX1BP1, ITCH, LOC100859930, NMT1, PREPL, HLA-C, IMPDH1, ENOX2, ACSL1, XRCC4, TRMT5, KDM2B,
GTF3C4, SGMS1, GCLM, NPEPL1, DRC8, PPCDC, ABTB2, BMP7, TMEM150C, COL4A6, HTT, COMMD9, MTARC1, KANSL3, ZNF594, NBN, AUTS2, PIAS2, PHF1, MRPL52, TFAP2B, MDK, RAB43, PRKD2, BF109773,
TM2D1, RPH3AL, HLA-B, TFDP1, TM9SF1, CALML4, CUEDC1, SRSF9, KMO, MAP7D2, TDRD7, LOC100289610, PACS2, RPLP1, MKLN1, MLF1, RPL29, MYO5A, MKNK1, NPTX2, WDR20, MPZL3, FOXP2, QDPR, CEBPD,
RAD50, OSMR, EIF4E3, LOC100270680, PDPK1, PACRGL, ANKRD54, YWHAZ, ITIH5, RANBP1, LRRK1, THOC7, OGDHL, DYNC1LI1, GABRD, CTDSP2, EPS8L1, POLI, ZRANB3, WARS1, PRPF18, ALCAM, CREB3L1, RAD54L2, ZDHHC4,
KCND2, NUDCD1, TMEM14A, ATP8A1, AI300571, PRELID2, ARFGEF1, PPP1R35, BTRC, STOX1, IGFBP7, AI612775, CCDC88C, NAGLU, FBXW2, RMDN1, ATMIN, CHD1L, BE502965, FNTB, LAMP1, ERBB3, AA973551, MRTFA, KRT80,
AI743557, ARHGEF6, ZCCHC8, TRA2A, MMGT1, LOC541471, HSD17B1, HOXC4, PTPRJ, C1orf52, MACROD1, SPSB2, AP4S1, SHB, CD9, PTGER4, HABP4, CTBP2, ALG13, KMT5A, FZD2, NCAM1, BMP3, ANXA3, BU147359,
TTC9, PPP3CB, NSA2, COQ10B, KICS2, STK32C, PAG1, FLNA, CDON, SEL1L, DECR1, RNMT, INTS4, RCL1, CAV1, HNRNPA2B1, CCNB1IP1, C9orf78, RNASEH2C, ZNF362, KRT19, AKR1C1, REPIN1, STON2, INPP5K,
GSN, ACOT4, PSMG1, INPP4A, KYNU, CDC42BPA, GPX1, LRP1, MAPK14, VCAN, PCGF5, B4GALT5, TWSG1, PRKAR1A, SPR, CELSR3, CCNQ, CATSPERB, MCM3, DCLRE1A, CDC26, BE670451, PPARGC1B, NOL6, FAXDC2,
NPTXR, SKIDA1, SRSF11, TMEM254, SLC2A8, INTS8, AW451785, NAA30, HOXB9, TCAIM, PNMA8A, ZBTB38, SHLD2, CNGB1, RIOK3, C8orf33, MATCAP1, TCTN3, LOC729887, PRXL2B, SYPL1, SMIM10L2B, SNTB2, SDC2, C9orf152,
TMF1, PGBD4, LOC202781, SMOC1, ESD, LRP3, AU150926, GAL, ZSCAN16, ZBTB44, PTGFRN, IFT88, FYN, PRDX1, RPP25, DARS1, OXSM, SERINC4, SF3B5, TGS1, AA026388, PQBP1, 230874_AT, NAAA, SLITRK5,
NDUFAF2, ADCK1, PGAP1, PM20D2, ARMC10, NDUFB2, KITLG, TXNDC15, MAN2C1, FRMD3, 214202_AT, TMEM219, NMU, PABIR2, POLR2D, DPYSL4, CAMKMT, LOC100506828, ALOX15, CRLF3, SPHAR, DUSP2, C17orf100, NCSTN, IL13RA1,
TRAF5, PDLIM2, AA648506, KISS1R, KHSRP, FBXO33, MPND, LYRM7, PTPA, SKP1, HDAC6, CCDC43, CDKN1C, LOX, MTMR12, PXDC1, CHD9, KLHL28, LIN7A, AP3S2, TTYH3, DTX3L, PTPMT1, PLAC1, AI640482,
NIPA2, TANC1, SREK1, ECHDC1, BE295812, AF113008, NT5DC1, TSPYL5, RNFT2, RASSF3, TOP6BL, NID1, RSRC2, SYNM, SYAP1, ZFP62, SMPDL3A, DNAJC12, DOCK1, BC043601, HAT1, BLVRA, RPL10L, AW973803, 242300_AT,
CSRNP1, TYW3, PROM2, GLS, PDCD2L, BHLHE40, ZNRF2, ACOT13, COQ10A, CSAD, FAM13A-AS1, PPM1G, SSH2, APLP2, DGCR8, SSBP2, AL037534, OFCC1, CPNE3, UBL3, GMDS, MMUT, NKIRAS1, PPP3CA, NDRG1,
AARS2, RTL8C, DBI, DONSON, CDH3, TERF2IP, PNPT1, FAABTP, ACCS, TOX4, PDS5B, ZSWIM6, FLJ35024, ZNF462, EIF5A2, AF070581, ESS2, KAT5, CCAR1, AI810632, SH3BGRL, LOC100506392, WWTR1, SCARB1, SLC26A2,
DHPS, CROT, ZNG1A, ZNF365, CHMP3, FBXO5, LCA5L, ATP5PO, CHST2, SEC22C, TGIF2, CTRL, PMAIP1, HSD17B10, IFT27, PHF20L1, VWDE, ZC3H3, COL4A2, DCAF6, TMEM106B, 224989_AT, NUP210, LHX2, C1GALT1C1,
FAM120B, GPRASP2, OSGIN1, TECPR1, LIMK2, IFT80, RAB3IP, GNS, BRSK2, HTRA2, ZNF114, CEP43, EOGT, AI457965, PEBP1, CCNO, SAR1A, MSN, CDK1, ANKRD39, RBM24, MIPOL1, RMDN3, WDR33, MTMR2,
SKP2, CETN2, SLC25A14, RSF1, PSTPIP2, CCDC25, PRMT2, B3GALT6, SACK1H, TRAPPC6B, EPM2A, YRDC, SLC25A19, NECAP1, PEA15, PRDX6, LOC284757, CREBL2, ATP6V0A2, RAB27B, SELENOW, SIRT5, ENDOD1, ETS2, BC040700,
MDM4, MEAK7, MYDGF, RASSF5, USB1, C1orf21, LSM6, PRIM2, TSPAN12, GBE1, CCDC93, BCL3, PDZRN3, PHYKPL, PUM1, CSTF1, IFT70A, ZNF521, AP1S2, TRMT112, MPZL2, UBE2I, SLAMF1, HERC3, ZFP82,
LOC595101, MTG1, EFHC1, CCNYL2, RIOK2, BTNL9, SDHAP2, BTBD6, SAP18, RAB2A, LENG8, CHST15, ZMYM6, INPP5F, RAP1GAP, FAM111A, B3GNT2, MSRB3, COPRS, TNNT2, F2RL1, C1orf115, AARS1, PPIA, ATP11B,
EFCAB14, NAT1, TAF8, ZBED5-AS1, PRR14, EPS15, EIF5, TRIM33, TTC9C, CIRBP, SNHG11, C12orf75, DUSP11, NADK2, AI733179, RUBCN, KLHL42, RUNX3, 221589_S_AT, ANKRD6, HTATSF1, EFNA3, SQLE, TRIM9, SDHAP1,
USP11, RCAN3, UBE2D4, BDKRB2, ZBTB1, NIP7, DNLZ, LRATD1, ADCYAP1R1, NAE1, RRP7A, TBC1D16, CHKB-CPT1B, AA706790, ALKBH3, NM_024735, SSRP1, JAG1, DYNLT1, RFC5, TMEM80, RBM22, LMBR1L, EMILIN2, NR5A2,
NOTCH2NLA, AL134012, GNG11, GZF1, ATP6V1C1, CRABP2, BCCIP, SERTAD4, NUFIP2, ANKRD17, H2AC11, ADAMTS3, ATP1B3, EDEM2, GLUD2, SLC25A46, PCDH10, CNOT9, POGK, GSAP, LUZP6, EOMES, FKTN, ZNF592, TMEM116,
FZD3, SCAMP1, LOC100233156, SIN3A, HIKESHI, UCK1, PPM1B, SYT1, COX6A1, TEKT4P2, TMEM106C, MARVELD1, GABARAPL1, SNX5, 239615_AT, QPRT, GCDH, USP18, FASTKD2, HCFC1R1, GM2A, ETFB, CLIC4, UBE2B, NPC2,
C1orf74, TRIM68, CA12, BTBD7, MRPL30, CLPTM1L, FAM53C, TNRC6A, EXOG, GULP1, DECR2, HPS3, WIPF2, RAN, DENND2C, POLR3GL, UBE3B, KTI12, CLMN, TMX3, PHEX, DNTT, PLA2G15, TEAD1, MCM2,
CCDC34, PRPF39, STEAP1, SEPHS1, FAM117B, PHLPP2, TMEM18, LACTB2, CD79B, ULK4, AI082085, AL536101, AZI2, PRNP, TBC1D2B, SLC2A10, MED14, IRF5, POLA2, PLIN2, RUNX2, SNAP29, LIFR, CAMKV, ZDHHC22,
EXT2, TP53TG1, EOLA1, BRCA2, POP4, HYCC1, BCL10, HOXD10, THUMPD2, CENPS, GEMIN5, RIT1, NAP1L3, BACE2, GRPEL1, CDC42EP5, VPS39, RNF145, GFM1, SOX12, EAF1, CHMP4B, RRM2B, FXYD5, RSPRY1,
DDIT3, WDR91, PRDX5, DANCR, PDK1, NKX3-1, CSNK1E, ST3GAL1, AL109791, YKT6, MRPL39, TLE2, JAM3, CA11, BANF1, RREB1, METTL25, SRRM2, CCNE1, CASP9, PBX1, MDP1, C1orf198, TAP1, APIP,
IFNAR2, PCLO, BRIP1, TROAP, DUSP7, MGST2, ATRAID, CTPS1, BABAM2, CTPS2, HSD17B6, PDXK, UCHL1, CCN6, SERP1, HYCC2, BF110534, CEP63, FBXO6, BE856302, AMZ2, YTHDF3, SPATA20, PTENP1, ZBTB8A,
FBXL12, GANC, ATG4D, SIGIRR, RAB8B, CCNY, ZNF254, GALC, SLC25A23, LHPP, ETNK1, MARCHF3, TMEM33, AURKAIP1, TIGD2, MAP2, HECTD2, LOC100294337, KEAP1, HLA-DMB, AA740675, EGLN2, OSBPL10, AA215381, PIGH,
C6orf89, NUBP1, TM9SF2, STK40, GNG12, THYN1, PSMA5, ESR1, USP30, PLPP5, RBP1, CCNE2, PCDHB14, MINDY4, RBFOX2, MRPS7, GALNT14, AJUBA, MBD1, UTP14A, LACTB, CHP1, USP36, NAIP, DNAJC9,
SORD, NECTIN2, VEGFA, FBXO3, SLC5A3, CAMSAP1, NOMO3, MED13, TPTE, TMEM191A, AMD1, 217379_AT, MECP2, SMAGP, HNRNPH1, GOLGA2, HMGB3, CTTN, RNF103, LARS1, TUBGCP5, HDAC1, LOC100287927, COMMD7, RTN1,
OR2F2, C3orf52, PBLD, HSPA13, HMGB1, RIPOR1, NHLRC2, PITPNB, CC2D1B, OGFOD3, TBX2, MTF1, AFG3L2, CRACDL, VPS36, POMGNT1, ELF4, CEP78, ERCC1, PTK2, HOXC6, BC017563, CALM3, ACTR1B, PRUNE2,
GIT1, ASMTL, MMAB, HECA, ACBD5, LOC730102, PCBP1-AS1, SRPRB, MRPL35, AL389956, CROCC, CCDC150, STARD13, TLL2, RAB4B, LOC100510649, AMBP, ACAD9, POLR2A, TTC39A, MSL1, CALHM2, SCFD1, RAPH1, NDUFV2,
SGCB, OGG1, PPIL6, EIF3J, SLC35E3, PPP2R2D, N4BP2, RALGAPB, ASIC1, ELP3, MTMR1, LARP1B, CMTR2, MARCHF7, MAP2K1, LRPAP1, IGSF3, PMS1, JRK, TUBA1B, BCL2L13, IMPACT, EFEMP1, USP37, HCFC1,
MBD3, OR10H3, RWDD3, PAX8, FGGY, BC031975, USP31, GPATCH2, LAMB2, GALNT7, PPARA, GSKIP, SLTM, CPD, CDK5R1, PITPNA, MAFF, FAXC, SLC35G1, TRAPPC2L, LEPROT, TMEM86A, NONO, TMEM117, COL1A1,
NEDD9, POLR1E, STIMATE, C2CD2, PCLAF, GNPTG, TTPAL, MICB, C9orf40, SNX25, PRRC2C, PKD1L1, VPS52, CEP15, DNASE1L1, LINC02381, SLC25A26, RAB40B, ZCCHC24, UFM1, ZNF281, MSANTD4, FAM3A, MED28, PGPEP1,
CDS1, CFAP184, HSPA1A, ADO, SETD2, NQO1, H2AX, SLC1A3, PCDHA1, TMEM185B, PRKCH, WDPCP, BF062694, AS3MT, POGLUT2, RFNG, ZC3H7A, AQP3, CSTB, RPL36A, AL833266, NOA1, USP14, LOC100507376, UBR5,
KCNG1, EOLA2, GALNT11, C16orf46, LGALSL, PBRM1, VPS35, TAF9B, MEGF9, SLC67A2, ACOX3, UBE2K, EIF1B, DDX10, GABARAPL3, LOC100132884, AHCTF1, KCNN4, TFG, TIMP2, PHYH, TPGS1, LOC100271836, RMDN2, MORN2,
RIPK2, GCAT, RNF135, PLEKHB1, GINS3, SELENOS, BE348291, DDX19A, ARID5B, TAF1A, TNNT1, DNPH1, ATP2C2, NIPA1, NPTX1, AI129941, RFLNB, FKBP4, LOC100505729, FASTK, NPTN, ALG14, GADD45B, UBTF, CCZ1B,
GINS2, NEU1, ATF5, AI674679, MACO1, FBXO21, SPEN-AS1, ASAH1, ZRSR2, RGS1, EXOC6B, RMC1, KIF1C, SDK1, UBE2A, PRR30, LSM10, NCOR2, ZC3HC1, CDV3, GPM6B, RILPL2, PATZ1, MRPL27, DDX31,
MRPL23, TMEM144, PAPSS1, PARP9, IPPK, ZSCAN2, CYB5R3, TRIM69, SP140L, ITGAE, MSMB, NADK, MAPK9, FRMD8, TBC1D20, CDC34, FUS, STXBP5L, ELK4, DEAF1, CDC42SE2, BORCS7, LOC284801, OSBPL9, MCMBP,
GPHRB, LATS2, WTAP, MYO1E, ECI1, PDZD8, THAP12, 237097_AT, TMEM9B, ELOVL2, DPP3, H3C6, EZH1, AP4E1, TRPT1, TMEM154, ZNF300, BNIP3, NEMF, DDHD1, NPL, TNFRSF1A, SETD3, XRCC5, NAT14,
STAG2, RPL15, CCS, CLDN7, SUN2, FOXF2, METTL2A, EGLN1, USP24, RCN1, BU617042, H1-10, PLAGL1, LOC375295, FOXK2, NHSL1, RHOBTB1, RAB34, VASH2, HOOK2, GLMN, SH3GL3, EP400, RBBP4, TPBG,
SENP2, GGT6, RNLS, EIF3D, MPHOSPH6, REEP6, GBA1LP, BF512028, PTPN3, AI743880, RAB30, DKK3, GPNMB, MT1G, ATIC, ALDOA, UBE2G2, MFAP3L, LOC100506994, SNHG20, CORO1A, GOPC, KRTCAP2, OAZ2, SLC25A20,
PCNX4, NBPF4, TRIM3, PHF21B, HARS1, TRAP1, RLN2, NACA4P, DLG5, HMGXB4, GNAL, DNMT1, CKB, BF437886, EHF, COQ5, PIGA, SPAST, TMTC3, MOSPD1, RAB27A, IDH3B, BCAM, AV756026, AIF1L,
CREBBP, WASIR2, GAS5, AW024350, C11orf42, BEX4, PON2, BRINP3, PNMA2, RAB11FIP5, 1554007_AT, ORMDL3, DHX37, CDC50A, IMP4, SNRNP35, RHPN2, TRPC6, C22orf23, ZMYM1, LINC00467, INO80B, BC016767, ZNF766, QPCT,
ZDBF2
